ISM1
Homo sapiens, Harmonizome dataset LINCS L1000 CMAP CRISPR Knockout Consensus Signatures

isthmin 1 (NCBI Entrez Gene Database, 140862)

Link: https://ncbi.nlm.nih.gov/gene/140862
Set type: gene perturbation
Association: gene-gene associations by differential expression of gene A following perturbation of gene B
Measurement: gene expression by L1000 assay

Increased expression (250):
NFATC3, CA2, TSPAN8, AKAP8, DNAJA3, SERPINB9, LYZ, PTCH1, EIF2S3, TFF3, EZR, LGALS13, CEACAM6, CRIP1, IARS2, ALDH1A1, ENPP2, GOLM1, ITGA6, CD93, ANXA3, F13A1, FABP4, XK, CASP2,
EEF1A2, HBB, CEACAM5, TNNC1, STXBP2, S100P, SLC4A4, MTCL1, PRDX2, ID2, HPGD, SYNGR3, CFD, SPINK1, ID1, AGR2, BST2, RASSF2, NEAT1, ASAP1, LY75, NR4A2, PCSK5, BCAS1, VWF,
FXYD3, VAMP8, FGFR1, SLC7A11, FOXO1, SMC1A, KDM6A, GUCY2C, PPFIBP2, CNTN1, NDNF, IER2, ARNT2, CARMIL1, ATP10B, ATP6V1D, CH25H, NR4A1, JPT1, ID3, CDC20, GALNT12, MKNK2, IFI27, ESYT1,
PRSS3, TTN, SORL1, ADIRF, SULT1A1, RGS13, PUDP, LAMA2, KCNJ2, GPX2, FGFR3, RHOF, COL3A1, IGF2BP3, ANXA10, DMXL2, ISG15, LTB, HSPA8, PCSK6, EIF4G1, PTPRM, CTSC, RBM47, ELANE,
NLRP2, BANK1, SLC1A1, FERMT1, WDFY3, SERPINB1, NBPF10, KIF2C, GOLGA8A, ANO1, HEPH, CYP4B1, ALDH5A1, DMBT1, LY6D, TCN1, KRT18, DOCK9, ABHD3, TKTL1, MYRF, FRY, MS4A1, CCL17, RASA4,
HAL, MTUS1, TNNC2, TMEM204, HSPA4, GSTP1, CNN2, ANKS1A, PDE8A, EPCAM, DICER1, MPO, ACOT7, LOXL2, CDS1, HIC2, ARL14, CXCL2, BDNF, CSF2RB, TNFAIP2, FBN1, UPF3B, TXNIP, GRB14,
ETS1, CPOX, WIF1, CYTIP, CEBPA, CTSS, PTPRN2, NPIPB3, TMPRSS2, LMAN1, NEK7, PRKCZ, PODXL, ZDHHC11, CCDC68, PPP3CA, STK39, CD55, KPNB1, MYBPC1, STMN2, ERAP1, SULT1C2, SLC4A1, SH3YL1,
CTSH, CDKN1A, C7, GCH1, RSL1D1, MST1R, PTK6, SLC16A1, AHNAK, GCNT3, MSX1, MTARC2, MLPH, EDF1, CLU, RBBP7, DGLUCY, PSMD11, SLC22A4, GTF2I, ZNF652, DLK1, MAGED2, SMCHD1, CHN1,
DIO2, CAV2, ALDH1A3, BCAR3, CARD8, LASP1, CCT2, ABCC3, MUC5B, HSPA4L, MMP12, SLC25A37, TRH, TCIM, CYP2B6, MNDA, GPI, MID1IP1, CES1, TRAPPC2, RPAP3, TRIM16, LPIN2, GDE1, FLNA,
CYP2C18, CSGALNACT1, MAB21L2, MOAP1, SLC18A2, FA2H, PDE3B, PDIA4, JADE1, PGD, ATP2A3, TMPRSS4, SEMA6A, JUP, TENT4A, ACTA1, WNT5A, POU4F1, CEACAM7, RSRP1, ESRP2, PSMC3, MBNL2, PSAT1, OAZ1

Decreased expression (249):
GNAS, TFPI2, GPNMB, TNC, KANK1, RRAGA, CYP1B1, HTRA1, PCP4, IGFBP5, CHI3L1, MAP7, RPS4Y1, TMEM158, IPO13, CP, GEM, APOD, CTSD, CD9, PTK2B, ARMCX1, NPY1R, BEX4, WT1,
STK26, KRT14, PCOLCE2, SLC38A1, GSDME, FAM30A, NME4, TIMM9, PITX3, PLOD2, VAV3, SNCA, ZIC1, VTCN1, CLDN3, SLC5A6, KDM5D, ZDHHC6, CLGN, AMDHD2, CA12, CD7, PGAM1, HDAC9, SPINK2,
GRIA2, GARS1, MLLT3, POLR2D, TUBA1A, TSPYL5, CPVL, SERPINF1, GPX3, INHBA, SPRED2, LOXL1, BBOX1, PLAAT1, ARHGAP22, E2F2, PLIN2, PHACTR1, NOTCH1, TM4SF1, TRIB2, CXCL14, SCGB2A2, BAMBI, STK38L,
PEX11A, ZFP36L2, TNFAIP6, PDLIM3, MFGE8, ERCC1, S100A8, CITED1, IDH2, SCPEP1, ZBTB16, SSBP2, FJX1, FABP7, SCRG1, LDOC1, PPP1R1A, MFAP5, PECR, FAM162A, HP, AHNAK2, CD300A, DPM3, PTN,
ITM2A, CDK2AP1, GBP1, GSTO1, MPV17, BTF3P11, ABHD6, SCG5, IRX5, MCUB, NOL3, GLUL, TRIP6, GFAP, GPR88, PRKCA, GLDC, KCNMA1, SQOR, IGSF1, FADS1, CENPU, TEX30, SPON1, TIMM22,
KRT15, ANGPTL4, PTPRD, CUX2, ENO2, ARL4C, IGLL1, AKT3, PFN2, TIMP4, MYB, PRKAR2B, PSTPIP2, BNIP3, SLC6A12, MREG, TPSAB1, CPSF4, ELOVL2, SPOCK1, CXCL11, SCO2, RGS10, SORBS2, THBS2,
NPAS2, GUCY1A1, TLK2, YBX1, BMERB1, LIMD2, SLCO4C1, TPD52L1, DYRK4, DOK5, SUMO3, MAMLD1, MUC16, HOXB2, IGFBP1, LMNA, CHPT1, F3, PTP4A2, PERP, C3, HACD1, GAS1, ZNF329, EMX2,
ARF3, LMO3, PKM, NPTX2, MEIS1, GUCY1B1, SCN3A, DEPP1, ATP2B4, ZNF43, FGG, FRMD4B, DEGS1, CEL, PREB, KLK5, NIBAN1, EIF1AY, CD44, ZSCAN18, RNF144A, SNRNP27, SERPINE2, RNF167, TYW2,
CORO2B, WBP2, CLIP3, TBC1D16, CXCL10, CCDC47, TRIM29, SHISAL1, SORBS1, SCD, DEF8, AREG, SEC14L2, PDE8B, SNAI2, SLC14A1, PTMS, CHI3L2, REG1A, TCEAL9, ELOVL5, NLGN1, RAPGEF3, ENPEP, IFIT1,
CD84, TAGLN3, TLN1, USP7, ZNF91, TM2D3, CRIPT, SV2A, FAM107A, SPSB1, RAB11FIP2, ATP13A3, CDH6, APOB, GALNT2, REG1B, NUPR1, IL6R, PNMA8A, GRB7, DPYSL2, ZNF22, EPHB6, NOTCH2
